LJP006 HT29 24H-PD-0325901-0.12
Homo sapiens, Enrichr library LINCS L1000 Chem Pert

Set type: genes differentially expressed after treatment with a drug or compound
Resource: https://clue.io/

Up-regulated or higher (153):
AAMDC, ABAT, ABCG1, ACKR3, ADH1C, AGR2, AHCYL1, AKR1C3, ALDH1A1, ALDOC, AMACR, ANXA4, AOC1, AP1M2, ARMCX3, ATP6V1D, ATP9A, BASP1, BAZ2B, BCL6, BDH2, BECN1, BEX1, BNIP3L, CALCOCO1,
CCNG2, CD59, CDK5RAP3, CDKN1C, CES2, CFB, CTSA, CTSB, CUTA, DAB2, DDAH2, DDX17, DECR1, DNAJB2, DUSP22, ECHDC2, ELF1, EPB41L4B, ERBB3, F13A1, FABP4, FBLN2, FCGBP, FOLR1, FOLR2,
FOSL2, FOXO3, FOXO4, FXYD3, GABARAP, GALNT12, GOLGA8H, GPX3, GPX4, GRN, GSDMB, HCP5, HLA-E, HMGCL, HMGCS2, HMOX1, HOOK2, HSPB1, HTATIP2, IFI27, IFI6, IGFBP3, JUP, KLF5, KLHL24,
LCN2, LEPROT, LXN, MAF, MAP7, MARCHF3, MFAP5, MGST3, MINDY1, MME, MSRB2, MVP, MYLIP, N4BP2L2, NEAT1, NIPSNAP1, NMRK1, NPC2, NUPR1, OPTN, ORAI3, PALLD, PBXIP1, PDCD6, PDZK1IP1,
PHYH, PIK3C2B, PIK3IP1, PIK3R1, PINK1, PLCB4, PLEKHB1, PLPP3, PROM1, PROS1, PSMB8, PSMB9, QPRT, RBKS, RETREG1, RSRP1, SAT1, SCP2, SELENBP1, SELENOP, SERPINB1, SESN1, SFXN3, SGK1, SIDT2,
SLC44A4, SLC67A1, SLPI, SOX4, SPATA20, SPINT1, SPINT2, STK38, STXBP2, SULT1A1, TAX1BP3, TMEM59, TNFSF10, TOX3, TPP1, TRAK1, TSC22D3, TSPAN13, TST, TTC3, TXNIP, UCP2, VAMP8, VAT1, WDR13,
WDTC1, YPEL5, ZNF91

Down-regulated or lower (158):
ABCC4 ABCE1 AGPAT5 ANO1 ANP32E AREG ARL4C ASNS ATAD2 AURKA AXL BIRC5 BOP1 C1QBP CCNA2 CCNF CD320 CDC20 CDC25A CDC6 CDK1 CDT1 CENPU CEP55 CHEK2
COL1A1 COL1A2 COL6A1 COTL1 CPE CSE1L CTPS1 DBF4 DKK1 DNAJC9 DPH2 DSCC1 DSG2 DTL DUSP2 DUSP6 EFEMP1 EIF1AX EIF4E EIF5A ELOVL6 EMP1 ENO1 EREG EXO1
FABP5 FAM216A FEN1 FGFBP1 FJX1 FKBP5 FOSL1 GAL GINS1 GINS2 GINS3 GOLT1B GRPEL1 HAT1 HJURP HMGB2 HOPX HPRT1 HSPA8 HSPD1 IARS1 IER3 IFI16 KCTD12 KIF15
KIF18B LBR LMNB1 LMNB2 LOXL1 LRP8 MAD2L1 MCM10 MCM2 MCM3 MCM4 MCM6 MCM7 MELK MGP MRTO4 MYBL1 MYBL2 MYC NEIL3 NEK2 NETO2 NIBAN1 NME1 NOLC1
NOP16 ODC1 P2RX5 PAICS PBK PCNA PHLDA1 PLK1 PNP POLE2 POLR1G PPAT PRC1 PRIM1 PSAT1 PTGS2 PYCR1 RAD51 RAN RANBP1 RAPGEF5 RFC2 RFC3 RFC5 RRM2
RRS1 RTN1 RUBCNL SERPINE2 SHCBP1 SNRPB SNX10 SPARC SPC25 SPTSSA SRGN SRM STEAP1 SUV39H1 THBS1 TIPIN TM4SF1 TMEM158 TMPO TNFRSF21 TOP2A TPX2 TRIB3 TRIP13 TYMS
UBE2C UCK2 UPP1 VCAN VRK1 WDR43 XIST YRDC
